Gene set: Griseofulvin-2500 mg/kg in Corn Oil-Rat-Liver-1d
Species: Rattus norvegicus
Database: Enrichr library DrugMatrix
Set type: genes differentially expressed in rat or human cells and tissues after a compound
Resource: https://ntp.niehs.nih.gov/drugmatrix/

Up-regulated or higher (328):
Rex1bd, Eif2s2, Pdk2, Hmgcs1, Fkbp1a, Slc4a2, Smpd1, Apoa2, Pnpla2, Rps19, Tmbim6, Nme1, Mgst1, Atp5f1d, Pef1, Mif, Stat3, Snx3, Furin, Kifc1, Rnf139, Psma5, Tmem53, Psmd11, Psma6,
Timm23, Rpl12, Rnf5, Gsta2, Tmem205, Rpl10, Spc24, Ctsd, Creg1, Akt2, Ndufb10, Hspa8, Hsd17b2, Anpep, Selenbp1, Fabp2, Cyp2c6, Akr7a3, Dohh, Xylb, Apoa1, Ces1c, Nlgn2, LOC120102456, Ppp2r1b,
Psma4, Dctpp1, Stradb, Rack1, Cyp3a18, Hmox1, Rnf10, Ubqln1, Grpel1, Ece1, Rab5if, Canx, Rpl10a, Reep6, UGT1A6, Nqo1, Cbs, Stard10, Macroh2a1, Cmpk1, Atp5mc1, Cyp3a23-3a1, Selenof, Psmc5, F5,
Slco1a1, Vps29, Dgat2, Cox19, Ahcy, Acads, Pbld1, Slc37a4, Eef2, Gclc, Timm13, Ap2m1, Exosc4, Tmem97, Cdk1, Atp5pb, Pgam1, Gys2, Rtn4, Ddc, Grhpr, Hspb8, Akt1, Ppp4r3a, Pgcka1,
Cpt2, Rps10, Psmc4, Psmc1, Chordc1, Dhrs3, Smad5, Acadvl, Rexo2, Emc3, Adi1, Mtss1, LOC685548, Snw1, Aspg, Sephs2, Copa, Lrpprc, Slc6a13, Ppa1, C13h1orf115, Sephs1, Gstp1, Psme4, Hmgb2,
Pabir1, Hpn, Pttg1ip, Lamp1, Tpt1, Alas1, Banf1, Cdh1, Atp6ap2, Phkg2, Slc10a1, Pon2, Usp14, Nr1i2, Tmem14c, Dazap1, Sult2a1, Usp5, Tsku, Ugdh, Mmp2, Pcsk6, Tmem150a, Rbis, Stard7,
Cldn3, Slc3a2, Psmd2, Abcc3, Atp5mc2, Azgp1, Esd, Cops4, Vdac2, Psmb7, Aox1, Erlin1, Atp6v1c1, Pgrmc1, Slc38a3, Dcxr, CES5, Rps8, Slc25a3, Pcbp1, Abhd14b, Mdh2, Hspe1, Myh9, Acsm2,
Psmd3, Jade1, Coa5, Stmn1, C1qbp, Tgoln2, Bri3, Tpsb2, Larp4b, Osgin1, Ppp1cb, Hypk, Ncln, Cox5a, Acy1, Slc25a20, Bcap31, Serpina10, Mat1a, Pitrm1, Wbp2, Pfdn1, Osbpl9, Slc2a2, Fcgrt,
Popdc2, Sod1, Hmgn1, Fah, Fads1, Eci3, Tubb4b, Gstt3, Pgk1, Cyp51, Psme1, Adh4, Adora3, Cyb5a, Atp5mc3, Cpt1a, Cyp2f4, Cyp7a1, Cxcl1, Sorbs1, Hmgcr, Mrpl17, Fam3a, Masp2, Gpx2,
Hrg, Rad23b, Slc22a1, Selenop, Ubl3, Ephx1, Mbl1, Idi1, Adtrp, Dstn, Slc22a18, Rps20, Rpsa, Rpl29, Rbbp7, Cd63, Urah, Scp2, Dhtkd1, Snrnp25, Eif4ebp1, Psmb4, Npm1, Mrpl28, Glod5,
Phb2, Acaa1b, Marchf6, Tmt1a, Ctsc, Sar1b, Pcyt2, Psmb3, Tcp1, Mlycd, Mrps12, Mst1, Psmd4, Chrna1, Acaa2, Tcea3, Lamtor1, Abcc2, Gadd45a, Mgat1, Inmt, Plbd2, Ywhah, Herpud1, Rps11,
Psma1, Oxa1l, Ftcd, Agt, Akr1d1, Pon1, Acox2, Ephx2, Gars1, Rnh1, Auh, Diaph1, Cltc, Pecr, Apoe, Tmem41a, Plg, Mpst, Cfl1, Mtarc1, Cavin3, Slc25a10, Maob, Tubb5, RGD1564906,
Uqcrc2, Nudc, Vps51, Tarbp2, Dlat, Acox1, Gsr, Gclm, Enpp2, Me1, Nploc4, Smim14, Akr1a1, Gstm1, Gsta3, Txn1, Stmp1, Emc10, Nherf1, Akr1c14, Gamt, Prc1, Sdcbp, Clu, Prdx1, Irak1,
Abcb6, Bkgd

Down-regulated or lower (272):
A2m, Aadac, Aadat, Abca8a, Abcb11, Abcc6, Abi1, Acly, Acsl1, Acsl4, Adh1c, Adhfe1, Adipor2, Adora1, Agxt2, Aif1, Alb, Alcam, Aldh3a2, Aldh6a1, Amfr, Anapc11, Ang, Ankrd13c, Apcs,
Apoa5, Apoc1, Asgr2, Asic3, Tat, Atp5f1a, Atp5f1c, Atp6v0b, Avpr1a, Baat, Bckdhb, Bmal1, Btg2, C18h18orf32, C1s, C3, C4bpa, C4bpb, C5l1, C9, Ca3, Calm2, Carhsp1, Ccdc126, Ccl6,
Cd1d1, Cd302, Cd74, Cdc42, Cdo1, Cela1, Cfi, Chka, Chmp5, Churc1, Cib1, Cisd1, Clp1, Clpx, Cmbl, Comt, Copb2, Cops9, Cox7b, Cp, Cpb2, Cpn1, Creld2, Crem, Crot,
Cstb, Cxcl12, Cyp17a1, Cyp1a2, Cyp2c22, Cyp2e1, Dab2ip, Dapk1, Dars1, Decr1, Depp1, Dhrs1, Dnase1l3, Uox, Dpyd, Dus1l, Echdc1, Echdc2, Echs1, Eef1b2, Ehhadh, Eif2s1, Eif5b-ps1, Etfb, F10,
Fabp1, Fabp7, Fahd2a, Fam98a, Fasn, Fbp1, Fbxo9, Fbxw5, Fetub, Fgb, Fkbp11, Fmo1, Fmo5, Fth1, G0s2, G3bp2, G6pc1, Gbe1, Gc, Ghdc, Gk, Gldc, Glul, Gnb1, Gne,
Gnmt, Gorasp1, Gspt1, Gucy1b2, Guk1, Hacl1, Hadh, Hao2, Hp, Hsd17b6, Hspa5, Iah1, Ibsp, Id2, Isca2, Itih3, Itih4, Katnbl1, Khk, Klkb1, Kynu, Lamtor2, Ldha, Ldhal1, Lias,
Lipc, LOC120101643, LOC302085, Lrba, Lrp1, Ltap1, Lypla1, Macrod1, Manf, Map4k3, Mcee, Mgat4b, Mrpl15, Mrpl41, Mrps5, Msrb1, Mtus1, Napa, Ndufb5, Nedd4, Nfe2l2, Nipsnap3a, Nit2, Nnt, Notch2,
Nr1h4, Nrep, Nsdhl, Nt5e, Orm1, Ostf1, Otc, Pah, Pck1, Pdia3, Pgap6, Pgrmc2, Pkig, Pklr, Plac8, Pmvk, Pnrc1, Ppdpf, Ppp1r3c, Prodh2, Prph, Psmg1, Pts, Pxmp2, Rab11a,
Rab29, Rab38, Rarres2, Rbm8a, Rbp1, Rcbtb2, Rdh11, Rdh7, Retsat, RGD1565157, Rida, Rnf130, Rpl32, Rpl39, Rpl6, Rps6, Rrp7a, RT1-Da, Sdhb, Sec11a, Sec11c, Sec63, Serf2, Serp1, Serpina3c,
Serpina3m, Serpind1, Serping1, Serpini2, Shmt2, Slc19a2, Slc25a30, Slc27a2, Slc34a2, Slco2b1, Sparc, Spcs3, Spp2, Srd5a1, St3gal6, Stac3, Stt3b, Sub1, Sult1a1, Sult1e1, Sumo3, Tacr1, Tars1, Tbca, Tln2,
Tm4sf4, Tmed7, Tmem176a, Tprg1l, Trap1, Tsc22d1, Tst, Tuba1b, Txnip, Tyrobp, Ube2b, Ugp2, Ugt2b15, Upb1, Uqcrh, Uso1, Vamp4, Vkorc1, Wfdc2, Yrdc, Zfand6, Zfp36l1
